Organism: Mus musculus
Source: Enrichr library HDSigDB Mouse 2021
Set type: gene signatures collected for Huntington's disease research
Resource: https://www.hdinhd.org/

Genes (435):
Sqstm1, Foxred1, Ino80d, Psme3ip1, Tefm, Gps1, Secisbp2, Lsm2, Prim1, Tmcc1, Iffo1, Eif2b4, Tsc2, Ccdc82, Mcm4, Rxrb, Ilf3, Sh3bp5l, Actr1b, Scly, Myo18a, Vps72, Sf3b3, C2cd5, Neurl4,
Rbfox2, Prps1, Eral1, Zfand2b, Epc2, Opcml, Szt2, Ralgapb, Sdha, Flywch1, Poldip3, Xpa, Polr3f, Cpap, Pigg, Rhot2, Chd8, Rrp8, Eif3g, Atn1, Cacng2, Anapc4, Tbc1d23, Arcn1, Ccdc22,
Snx27, Klhl22, Tubb3, Ddb2, Elp1, Gemin2, Arhgef11, E2f4, Zranb1, Usp21, Arhgef18, Edem3, Gdpd1, Reep2, Ctsf, Aamp, Mllt6, Maf1, Gpatch3, Myo9b, Casp8ap2, Tsc22d3, Psmd3, Mlst8, Rc3h1,
Ckap5, Pprc1, Klc4, Snrnp200, Sharpin, Sh3bp5, Lysmd1, Qrich1, Hectd4, Mogs, Arfgap2, Arhgef12, Fn3krp, Zfyve28, Phf3, Pex5, Whr1, Rusc2, Rp9, Ap3d1, Zyx, Paf1, Sbf1, Nfatc3, Sdhaf1,
Hmga1, Btbd2, Aup1, Cluh, Ccdc12, Asxl1, Vgll4, Atg13, Pih1d1, Nxf1, Brd9, Depdc5, Exoc4, Mlh1, Megf8, Nol12, Trappc8, Golga1, Dync2i1, Sgsm3, Polg2, Atp1a1, Errfi1, Anapc2, Nrbp1,
Pdrg1, Kcnab3, Pwp1, Ankrd10, Entr1, Fus, Rpusd4, Cdc37, Rpp14, Mdc1, Cnot8, Pradc1, Ddx51, Rnf115, Rps6kb1, Uspl1, Coq5, Zdhhc7, Vrk3, Gtf2f1, Srgap3, Luc7l2, Gatad2b, Eif2b5, Hsd17b1,
Def8, Inpp5j, Gba2, Cdc25b, Hook2, Plekhm2, Blmh, Ggt7, Stk35, Ulk3, Ubxn7, Chtf8, Fcho2, Elavl3, Men1, Gak, Ccnb1ip1, Tmub2, Ppp2r5b, Ctsa, Atxn2, Polr2d, Phax, Bag5, Trmt2a,
Adcy6, Ankrd13d, Ddx23, Mcrs1, Ppt2, Kat5, Snrpb, Elp6, Atg4d, Nelfcd, Med12, Mfn1, Cops7b, Chd1l, Prkab1, Atxn7l3b, Ric8a, Nfic, Elof1, Cxxc5, Snrpa1, Cdkn1b, Strada, Apbb1, Calcoco1,
Ighmbp2, Fam219b, Ppp6r2, Gpatch8, Mettl17, Hirip3, Cbx7, Rbm5, Mecp2, Thoc5, Crebzf, Nasp, Sirt7, Rnf40, Unc50, Ralgds, Hmgxb4, Dvl1, Chd4, Nudc, Aopep, Rbck1, Repin1, Zfyve9, Clptm1,
Lmbrd1, Ttf1, Tubg2, Stard9, Zscan26, Zranb2, Polg, Trim26, Ikbkg, Ndst2, Pole3, Csnk2b, Dnmt1, Sf3b1, Kat8, Kat7, Dazap1, Atp11b, Pi4kb, Slc39a14, Dnaja3, Ecsit, Bicd1, Eif4h, Ralgapa1,
Zscan29, Vps52, Dip2c, Cidec, Shprh, Cct7, Cul4a, Vps28, Pidd1, Tbc1d22b, Mprip, Kyat1, Iffo2, Cnep1r1, Aldh1l2, Atg4b, Tra2b, Terf2, Cdc23, Emd, Septin9, Arhgef2, Ubr4, Kpna6, Orc4,
Tinf2, Usp4, Dnajc17, Pik3ip1, Vps39, Dmap1, Rnf111, Prrc2c, Cpsf1, Sh2b1, Nae1, Vps11, Sdf4, Tnks, Uba1, Pkd2, Clcn2, Rmdn3, Ccni, Igip, Sptan1, Dele1, Plcxd1, Ap4m1, Srsf4,
Abtb1, Cables2, Adat1, Slc6a8, Ercc4, Apba2, Foxk1, Acad9, Nxph3, Atp6ap1, Anks6, Dhx38, Csrnp2, Ep300, Khdc4, Ddx42, Fads6, Pms1, Abca3, Fbxl5, Ctcf, Zfp14, Phactr4, Poglut2, Gpkow,
Dhps, Prpf8, Cttn, Arfrp1, Yipf6, Cyc1, Egln2, Wasf3, Dnajb2, Mms19, Cdk16, Ddx39a, Sart1, Cct2, Smarcb1, Eno2, Sec16a, Pwwp2a, Dusp12, Dapk3, Senp3, Ric3, Ngdn, Chkb, Myo19,
Top2b, Phrf1, Sf3a1, Kdm7a, Phb2, Atf4, Eef2, Ilk, Klhdc3, Ddx56, Gpat4, Ppie, Lcor, Vps53, Fiz1, Cct3, Cd2bp2, Zbtb16, Cdipt, Capn1, Sltm, Commd7, Oxa1l, Lrpprc, Bfar,
Smim19, Srpk1, Wdr18, Lonp1, Sema4c, Tmem62, Rint1, Ergic3, Fbxw11, Ercc3, Fam76b, Pdap1, Prrc2a, Ddx46, Gatad1, Rpusd3, Ppp1r12c, Cmtr1, Flii, Gemin7, Alad, Ei24, Txn2, Mmadhc, Fbxw4,
Ccar1, Ctdnep1, Usp42, Pcbp1, E4f1, Rab35, Wipi1, Creb1, Dhx16, Stub1, Pqbp1, Vps26c, Smarca4, Rnf41, Rnf146, Tgoln2, Cuedc2, Ddx21, Zgpat, Paip2, Rnps1, Cog4, Anp32a, Fgf9, Wdfy3,
Gtf3c5, Ptges2, Raf1, Igsf8, Ing4, H2bc18, Unc79, Zfp91, Tfrc, Sh3glb2

Gene list: ATN1-ATXN2 Shared Co-Expressed Genes In HD-associated Brain Region PMID29249939
Study: PMID:29249939
